LJP005 A375 24H-tozasertib-0.37
Homo sapiens, Enrichr library LINCS L1000 Chem Pert

Set type: genes differentially expressed after treatment with a drug or compound
Resource: https://clue.io/

Up-regulated or higher (64):
ABCG1 AHNAK2 AK1 ASS1 ATF3 BAX BTG2 C1orf116 CDA CDKN1A CHRDL1 COX7B DDB2 EFNA1 FAM107A FAS FDXR FHL2 GADD45A H2AC6 H2BC12 H2BC12L H2BC5 HES1 HSPB8
IER5 IFI44 IFI44L IFI6 IFIT1 IL1RN ISG15 KCNMA1 LIMCH1 LMO3 LPAR6 LY96 MAFB MAL MCL1 MX1 MX2 OAS1 PDCD4 PEG3 PHLDA3 PLEKHM1 PPP1R3C RPS27L RSAD2
S100A2 SELENOP SERPINB5 SESN1 SKAP2 SP110 TGFBR3 TIGAR TMT1A TNFRSF10B TOB1 TRIAP1 TRIM22 ZMAT3

Down-regulated or lower (27):
- PDLIM5 (PDZ and LIM domain 5)
- CDC25A (cell division cycle 25A)
- IDO1 (indoleamine 2,3-dioxygenase 1)
- FZD7 (frizzled class receptor 7)
- TLK2 (tousled like kinase 2)
- MGP (matrix Gla protein)
- LEF1 (lymphoid enhancer binding factor 1)
- YWHAE (tyrosine 3-monooxygenase/tryptophan 5-monooxygenase activation protein epsilon)
- CLU (clusterin)
- CST1 (cystatin SN)
- SLC16A7 (solute carrier family 16 member 7)
- SERPINE2 (serpin family E member 2)
- PCK1 (phosphoenolpyruvate carboxykinase 1)
- PDGFRA (platelet derived growth factor receptor alpha)
- MAP3K5 (mitogen-activated protein kinase kinase kinase 5)
- GSTP1 (glutathione S-transferase pi 1)
- GREM1 (gremlin 1, DAN family BMP antagonist)
- MCM10 (minichromosome maintenance 10 replication initiation factor)
- CXCL5 (C-X-C motif chemokine ligand 5)
- CCNE2 (cyclin E2)
- SLC5A6 (solute carrier family 5 member 6)
- CDC45 (cell division cycle 45)
- EDNRB (endothelin receptor type B)
- ZNF22 (zinc finger protein 22)
- FASN (fatty acid synthase)
- CXCL9 (C-X-C motif chemokine ligand 9)
- BSG (basigin (Ok blood group))
